# CRCGN017_MCF10A.TP53.M_24H:J21

Organism: Homo sapiens
Source: Harmonizome dataset Carcinogenome Chemical Perturbation Carcinogenicity Signatures
Set type: small molecule perturbation
Association: gene-small molecule perturbation associations by differential expression of gene following small molecule perturbation
Measurement: gene expression by L1000 assay

4-acetylaminobiphenyl 11.17 um perturbation at 24 h in MCF10A.TP53.M (Carcinogenome)

Increased expression (5):
TBX2 RELB CXCL2 NFATC3 LGMN

Decreased expression (3):
TLE1 RPP38 TIPARP
